Set: CPC013 ASC 24H-s1140-10.0
Species: Homo sapiens
Database: Enrichr library LINCS L1000 Chem Pert
Set type: genes differentially expressed after treatment with a drug or compound
Resource: https://clue.io/

Up-regulated or higher (28):
PBX1, IPO7, EXT1, ADRA1A, RGS5, TBC1D1, PMEPA1, IGHMBP2, CEP72, EIF4E, NRIP3, PRDM2, TALDO1, ECPAS, HSPA1L, TCF12, IL21R, MVB12B, NEMP1, PLXNB2, SYTL2, ITGBL1, PDE4DIP, HNRNPA3, HERPUD1,
IL16, JUN, TANC2

Down-regulated or lower (15):
ABCA5, ACTB, ARTN, AZI2, BHLHE40, CAPRIN2, CCL5, DYNLL1, EHMT1, ERG, FBXO38, GFAP, KPLCE, PAK4, PRKACA
